BRD-K73780763
Homo sapiens, Harmonizome dataset LINCS L1000 CMAP Chemical Perturbation Consensus Signatures

Set type: small molecule perturbation
Association: gene-small molecule associations by differential expression of gene following small molecule perturbation
Measurement: gene expression by L1000 assay

Increased expression (216):
SSBP2, AASS, KLK1, KBTBD11, CHP2, KCTD5, OAT, ARSF, INTS13, H1-0, ABHD6, FER, SLC9A2, TUBAL3, GNA12, KLHL4, GATA6, SLC28A2, CWH43, PPP2R5B, CYP46A1, BRD7P3, TSPAN7, PCBP3, IQGAP2,
SULT4A1, ST3GAL5, CPVL, XIC, ACSBG1, SDHAF3, BMAL1, DNTT, GPC5, ATP8A1, PAIP2B, PPARGC1A, FKBP1A, H2AC25, PFKFB2, HSD3B2, CHST5, PTGDR2, PPP1R14D, TCEAL9, SAMD4A, GRM3, TRAF3IP3, AGPAT5, IDH3A,
ITPKA, IL2RG, NECAB2, INHA, ISCA1, CHRNA5, EDNRB, NHERF4, SLC25A17, SPINK2, PAWR, JOSD1, HHLA2, EXO1, JMJD6, CLCA1, NFE2L2, LCT, UGT2A3, TXN2, ITGA7, SLC25A37, GIPC2, F2RL1, BEST2,
VPS13A, RAB31, MAPKBP1, PPP3R1, CHD1, EFNB1, PIAS1, STAT1, GCG, CD3E, SEPTIN6, TMEM158, SMPDL3A, CYTH4, BCL11B, POLR1D, DENND2A, MUC3A, RASGRP2, SYNJ2BP, H1-6, LRRC19, HSPA12A, PRKCA, AMD1,
FAM234B, HTR4, ARHGEF10, AKT3, SLC5A1, TXLNG, CASP5, PSPH, CPA4, CCSER2, CDHR2, SHQ1, LCP1, SETD3, EP300, ZG16, FBXO3, DUSP8, HSD3B1, WASF3, ARHGDIB, WWOX, ROGDI, AQP2, FABP7,
GNA11, SLC25A3, BCAT1, IFT27, CHRNA3, MINDY2, KLRB1, CSDC2, MLF2, MAP3K13, FA2H, BOK, DEGS1, KDM4C, ELOVL4, TRIM17, PDPK1, UQCR10, CNGA3, WRN, FAM110D, NR5A2, CCL27, ENOX1, NAALAD2,
TIMM44, CREB1, PLVAP, EFR3A, KRT2, CRYBG3, SCAPER, EIF1AX, PXMP4, SCG5, GALK2, FABP2, DAAM1, SRPK2, TNFRSF11A, PKP2, UBB, SCN4A, SLC4A4, TEK, PDZD2, KDELR3, POLR3G, CD1E, DNM1L,
OAS1, PLIN4, IFI6, IFI44L, MEP1A, LARS1, RNF11, CDH4, PPFIA3, XPNPEP3, ISG15, AFP, PGM5, ATP11B, USP32, TEX2, LETM1, HBEGF, CYP19A1, CA7, MOAP1, OPN3, TRIM46, CD3G, AGAP2,
CDX2, SRRD, PTCD3, TIGAR, CHKA, CCR3, VIL1, CNNM4, LCP2, ATP6V1D, GPR32, CSRNP3, RUNDC3B, DOCK3, HOXB13, STRAP

Decreased expression (226):
TIMP1, KAT5, SPAG7, BCKDHA, HSD17B3, NSD1, DPP3, GPKOW, WDR13, PTPRU, SLC9A8, HOXB6, HOXB2, KALRN, NNMT, DCPS, FUZ, FGGY, C14orf93, COG4, DDX43, SART1, SLPI, HDAC6, FTH1,
ARAF, CPSF4, TRIM13, PMF1, HMGCL, KHDRBS1, ADH7, TFPI, DDB2, GPN2, ELF3, ADIRF, HOXB5, FIBP, SSTR4, APOL1, TBCB, HCFC1, PIR, TMPRSS4, RABGGTA, FLOT1, ZNF460, DNASE1L1, STATH,
LRRC36, HLA-DOB, LTBP2, RAB27B, EXOSC7, CLASRP, GTF2H4, PSMB4, PSMB6, SF3B2, DHX38, CHERP, RBM15B, PARL, NISCH, CHD3, ZNF132, ITGB8, PLXNB1, ANXA4, AIP, CCL19, FOXA1, STEAP3, TRAPPC6A,
FTSJ1, POLR3C, SCAF8, CYP2E1, ANP32B, SNRNP35, COX7A1, PHF8, ZNF274, CKMT2, BRD7, IL21, MAPK9, ZNF282, CD226, ZPR1, PATZ1, ID1, TUBA3D, RNF32, CYTH2, DHX8, PIAS3, ARHGAP24, SENP6,
MYL2, TCF25, CCDC22, PTHLH, SPDEF, SHANK2, PRR14L, NFIX, BCL7B, STAT6, ZNF587, F11, ADAM28, LANCL2, FAM20B, RCAN2, C4BPA, CD19, SMARCA4, CCNO, RBM10, CFB, LY6G6D, MLPH, PEA15,
IL15RA, TOR3A, TNIP3, PSMB1, WFDC2, PRKY, MYOM1, CCT6A, NUDT3, CPT1A, C3, RAB13, RBMX, ARNT, LINC00623, CDK5RAP2, MAGED2, RRP8, CP, RPA2, CARTPT, PTGIR, OGFOD3, PTPN6, CELSR2,
TNFRSF1B, F8, TP53I3, PEF1, DNTTIP2, GOLIM4, KRT15, CCS, VOPP1, TOPBP1, SPAG6, LARP7, NEK11, PRCC, SLFN12, CFHR4, ITIH3, CFH, RPL3, PARVB, SETD1B, TEC, AP1M2, TNNC1, MUC1,
SSH3, KEAP1, RUFY1, ANXA10, SENP3, TRPC4AP, MAP3K6, HTATIP2, TACSTD2, QSER1, GNL2, DLX6, TNFRSF9, CD63, B4GALT5, YTHDF2, GTF3C5, NDST2, SCGB1A1, EDC4, AHNAK2, GMEB2, FOSB, NCBP2, CDK14,
ACKR4, CYP4F11, LTBP1, C2, NMT1, HSPB3, SSRP1, ABCF1, F7, MACROD1, VPS52, KRT17, NUDC, RASL12, EIF2B5, GABBR2, ENTPD3, AKR1C4, SEPTIN11, SMARCB1, UXT, SERPINA10, SLC16A5, AQP1, PRICKLE3,
PRPF19
